CPC001 VCAP 6H-rs 17053 hydrochloride-10.0
Homo sapiens, Enrichr library LINCS L1000 Chem Pert

Set type: genes differentially expressed after treatment with a drug or compound
Resource: https://clue.io/

Up-regulated or higher (24):
CRISP1, DNAJC9, CLPX, CLTA, RIMS2, NAXD, ABL1, ADH5, MSH6, DSG2, CHRDL1, CDK2, ARHGAP28, GNB5, CRB1, ZNF148, CACYBP, CBFA2T2, HCCS, DLGAP1, CA12, CIZ1, BATF, NOTCH1

Down-regulated or lower (4):
AHNAK WASHC3 CREB3L1 SLC25A4
